Organism: Homo sapiens
Source: Harmonizome dataset Tahoe Therapeutics Tahoe 100M Perturbation Atlas
Set type: drug perturbation
Association: gene-drug perturbation associations by differential expression of gene following drug perturbation
Measurement: gene expression by RNA-seq

Increased expression (100):
AKAP12, EGR1, PDE4D, YBX3, ITPR2, EEF2, TPM3, TANC2, HNRNPA1, ELL2, MCL1, PDE10A, CSNK1A1, COPA, GRAMD1B, HIVEP2, STC1, PTPRN2, RAB7A, MYH9, MDGA2, FUS, DOCK5, PRRC2A, SFPQ,
UBAP2L, SRSF5, CEP250, KRT18, PITPNC1, ITGB1, MTHFD1L, GOLGB1, BRD2, REL, KMT2D, PUM1, MAP4K4, PABPC1, NFAT5, HSPA9, SPRED2, NONO, TPM2, MACF1, WNK1, JUN, FOS, HOMER1, R3HDM2,
HSPA8, NR4A3, IGF2, USP36, AFF3, SHANK2, EPAS1, AEBP2, RPL3, RAD51B, NR4A1, ATXN1, FLNA, SDK1, PRH1, VCL, RPS10, PDLIM5, INTS6, SUPT6H, GBE1, APP, PRELID2, FOSL2, NRDC,
SMYD3, CTNND1, MSN, HUWE1, PSMD11, VMP1, ATP2A2, FMNL2, CSGALNACT1, NIPBL, BCAR3, ACIN1, DCAF8, SERBP1, NUMA1, LPP, HERC4, WDR1, MCTP1, AKAP9, VPS13B, GALNT2, TLN1, HNRNPH1, USP9X

Decreased expression (100):
GAPDH HSPA5 TFPI2 VIM TMSB10 PTMA AHNAK RPS21 TXNRD1 RPLP1 RPL12 ZFR HSP90AB1 TPI1 BBX CCND2 PGK1 RPS15 RPL34 TAS2R14 KDM3A RPL19 POLR2A NPM1 TRIO
RPS24 H1-0 ARID2 CSDE1 IGF2BP3 RTN4 SRGAP1 CSE1L RPL35A KDM2A UBB TOP2A MKLN1 HP1BP3 NCOA7 BSG CCT4 RPLP2 SMC4 OGA GLO1 LDHB CALM2 ATP5F1B RPL32
RPS29 UBE2H TNPO3 CMSS1 UBE2V1 HSP90B1 RPS25 EIF1 U2SURP S100A6 ACTR2 RPS20 RPL4 MAP4 TAX1BP1 WASF2 IGF2BP1 ARFGEF2 KMT2A RBPJ CCND1 RPL8 MYL12B KMT2E SINHCAF
PFN1 MAP3K2 XPO1 PHIP ZBTB20 RPS6 HMGA1 SEMA3C ZNF292 RPS5 RPS19 RPL13A ARL6IP1 MIS18BP1 ARID4B RPS8 PARP14 UBE2K DEK RAP1B ARPC2 TLK1 SBF2 CD2AP PAICS

Gene list: Triamcinolone_NCI-H23
Triamcinolone perturbation in NCI-H23 cell line (Tahoe Therapeutics)
